Gene set: Genes Down-Regulated In HD109Q Vs Normal GSE124664
Species: Mus musculus
Database: Enrichr library HDSigDB Mouse 2021
Study: GSE124664
Set type: gene signatures collected for Huntington's disease research
Resource: https://www.hdinhd.org/

Genes (129):
- Epha2 (Eph receptor A2)
- Adamts1 (ADAM metallopeptidase with thrombospondin type 1 motif 1)
- Thoc3 (THO complex 3)
- Hspa1b (heat shock protein family A (Hsp70) member 1B)
- Matn2 (matrilin 2)
- Mxra8 (matrix-remodelling associated 8)
- Vwce (von Willebrand factor C and EGF domains)
- Slc5a6 (solute carrier family 5 (sodium-dependent vitamin transporter), member 6)
- Rps4x (ribosomal protein S4, X-linked)
- Gstm2 (glutathione S-transferase, mu 2)
- Emilin1 (elastin microfibril interfacer 1)
- Nhlh2 (nescient helix loop helix 2)
- Ptchd4 (patched domain containing 4)
- Arhgef6 (Rac/Cdc42 guanine nucleotide exchange factor 6)
- Tgfbi (transforming growth factor, beta induced)
- Rnf187 (ring finger protein 187)
- Nsun4 (NOL1/NOP2/Sun domain family, member 4)
- Eif1ax (eukaryotic translation initiation factor 1A, X-linked)
- Samd15 (sterile alpha motif domain containing 15)
- Ankrd17 (ankyrin repeat domain 17)
- Ndufaf8 (NADH:ubiquinone oxidoreductase complex assembly factor 8)
- Slc12a8 (solute carrier family 12 (potassium/chloride transporters), member 8)
- Ifit1bl1 (interferon induced protein with tetratricpeptide repeats 1B like 1)
- Commd5 (COMM domain containing 5)
- Fbxo9 (F-box protein 9)
- H2ac19 (H2A clustered histone 19)
- Dock10 (dedicator of cytokinesis 10)
- Ltf (lactotransferrin)
- Bax (BCL2-associated X protein)
- Ifitm1 (interferon induced transmembrane protein 1)
- Pcdha6 (protocadherin alpha 6)
- Eef2kmt (eukaryotic elongation factor 2 lysine methyltransferase)
- Acot1 (acyl-CoA thioesterase 1)
- Sdc1 (syndecan 1)
- Wdr4 (WD repeat domain 4)
- Knop1 (lysine rich nucleolar protein 1)
- Gstm7 (glutathione S-transferase, mu 7)
- Sult1a1 (sulfotransferase family 1A, phenol-preferring, member 1)
- Tubb4b (tubulin, beta 4B class IVB)
- Erbb3 (erb-b2 receptor tyrosine kinase 3)
- Acta1 (actin alpha 1, skeletal muscle)
- Lcmt2 (leucine carboxyl methyltransferase 2)
- Adamts10 (ADAM metallopeptidase with thrombospondin type 1 motif 10)
- Slc24a3 (solute carrier family 24 (sodium/potassium/calcium exchanger), member 3)
- Ppp1r17 (protein phosphatase 1, regulatory subunit 17)
- Tnfrsf10b (tumor necrosis factor receptor superfamily, member 10b)
- Ackr3 (atypical chemokine receptor 3)
- Pcdha7 (protocadherin alpha 7)
- Cntnap3 (contactin associated protein-like 3)
- Faah (fatty acid amide hydrolase)
- Pck2 (phosphoenolpyruvate carboxykinase 2 (mitochondrial))
- Gpr108 (G protein-coupled receptor 108)
- Lypla2 (lysophospholipase 2)
- Ifitm2 (interferon induced transmembrane protein 2)
- Kdm5d (lysine demethylase 5D)
- Spata18 (spermatogenesis associated 18)
- Fkbp11 (FK506 binding protein 11)
- Abcb6 (ATP-binding cassette, sub-family B member 6)
- Zmat3 (zinc finger matrin type 3)
- Ddb2 (damage specific DNA binding protein 2)
- Pcdh11x (protocadherin 11 X-linked)
- Polr2j (polymerase (RNA) II (DNA directed) polypeptide J)
- Rps27l (ribosomal protein S27-like)
- Cdkn1a (cyclin dependent kinase inhibitor 1A)
- Plk2 (polo like kinase 2)
- Thnsl2 (threonine synthase-like 2 (bacterial))
- Tgfb1 (transforming growth factor, beta 1)
- Rer1 (retention in endoplasmic reticulum sorting receptor 1)
- Dpysl4 (dihydropyrimidinase-like 4)
- Dmac2 (distal membrane arm assembly complex 2)
- Bbs9 (Bardet-Biedl syndrome 9)
- Abcf2 (ATP-binding cassette, sub-family F member 2)
- Pcdha8 (protocadherin alpha 8)
- Gps2 (G protein pathway suppressor 2)
- Ccnd1 (cyclin D1)
- Tlcd1 (TLC domain containing 1)
- Prkx (protein kinase, X-linked)
- Lrrc4 (leucine rich repeat containing 4)
- Tspan11 (tetraspanin 11)
- Trim61 (tripartite motif-containing 61)
- Otof (otoferlin)
- Entr1 (endosome associated trafficking regulator 1)
- Hspa1a (heat shock protein family A (Hsp70) member 1A)
- Calr (calreticulin)
- Slc61a1 (solute carrier family 61 member 1)
- Ppm1d (protein phosphatase 1D magnesium-dependent, delta isoform)
- Lif (leukemia inhibitory factor)
- Dync2i2 (dynein 2 intermediate chain 2)
- Muc19 (mucin 19)
- Kdm5c (lysine demethylase 5C)
- Aen (apoptosis enhancing nuclease)
- Inpp5d (inositol polyphosphate-5-phosphatase D)
- Pacsin3 (protein kinase C and casein kinase substrate in neurons 3)
- Sptlc2 (serine palmitoyltransferase, long chain base subunit 2)
- Eda2r (ectodysplasin A2 receptor)
- Ftsj3 (FtsJ RNA 2'-O-methyltransferase 3)
- Susd6 (sushi domain containing 6)
- Chmp3 (charged multivesicular body protein 3)
- Btg2 (BTG anti-proliferation factor 2)
- Flrt2 (fibronectin leucine rich transmembrane protein 2)
- Phlda3 (pleckstrin homology like domain, family A, member 3)
- Ift122 (intraflagellar transport 122)
- Ovca2 (candidate tumor suppressor in ovarian cancer 2)
- Sptlc3 (serine palmitoyltransferase, long chain base subunit 3)
- Tmsb4x (thymosin, beta 4, X chromosome)
- Toe1 (target of EGR1, member 1 (nuclear))
- H3c13 (H3 clustered histone 13)
- Kdm8 (lysine (K)-specific demethylase 8)
- Cpt1c (carnitine palmitoyltransferase 1c)
- Plekho1 (pleckstrin homology domain containing O1)
- Zfx (zinc finger protein X-linked)
- Scarf1 (scavenger receptor class F, member 1)
- Tbl1x (transducin beta like 1 X-linked)
- Susd5 (sushi domain containing 5)
- Klk5 (kallikrein related-peptidase 5)
- Emp1 (epithelial membrane protein 1)
- Ptpn21 (protein tyrosine phosphatase, non-receptor type 21)
- Foxj1 (forkhead box J1)
- Trim17 (tripartite motif-containing 17)
- Slc9a8 (solute carrier family 9 (sodium/hydrogen exchanger), member 8)
- Pop5 (processing of precursor 5, ribonuclease P/MRP family (S. cerevisiae))
- Nr1i2 (nuclear receptor subfamily 1, group I, member 2)
- Serpinb7 (serine (or cysteine) peptidase inhibitor, clade B, member 7)
- Naprt (nicotinate phosphoribosyltransferase)
- Fdxr (ferredoxin reductase)
- Sry (sex determining region of Chr Y)
- Ssbp4 (single stranded DNA binding protein 4)
- Fbxo10 (F-box protein 10)
- Gale (galactose-4-epimerase, UDP)
